Organism: Homo sapiens
Source: Enrichr library LINCS L1000 Chem Pert
Set type: genes differentially expressed after treatment with a drug or compound
Resource: https://clue.io/

Up-regulated or higher (47):
ZNF93, ZNHIT1, SOD2, ITSN1, ZYX, ZNRF4, PODXL, SLC38A6, ZNF84, ZNF839, SLC29A1, SLC22A1, ZP2, ITIH4, SRPK3, SPPL2B, ADCK2, SLC38A7, CEP85, SSTR3, SRC, PLXNA1, DKC1, ZPBP, KCNF1,
BNIP3, IFNA14, SLC30A10, PLXNB1, IL1R1, ZZEF1, ZRSR2, POLR1HASP, ZSCAN12, L1CAM, CA12, ARHGAP28, DEFB1, ZSCAN16, PLP1, NPHP4, RPL31, CENPN, IDUA, ZKSCAN4, PLXDC1, AKAP13

Down-regulated or lower (46):
ABCC6, ABHD4, ACAP1, ADM, AGPAT5, AK2, APMAP, ASS1, ATG12, ATN1, ATP5MJ, B4GALT7, B9D2, CACNA1I, CACNB1, CASP10, CCL5, CCND2, CDC14B, CLN5, DBP, DHRS2, DLEC1, DNAJC6, DOCK6,
DSN1, EHMT1, ENPP1, FBXO5, GCLC, GJB3, GP2, HK1, HLA-DRA, HNRNPH2, NUP93, NVL, RXYLT1, SLC37A4, TMEM230, TPD52L2, ZSCAN2, ZSCAN5A, ZSWIM1, ZWILCH, ZWINT

Gene set: CPD001 PC3 24H-bupropion hydrochloride-10.0
